Organism: Homo sapiens
Source: Enrichr library LINCS L1000 Chem Pert
Set type: genes differentially expressed after treatment with a drug or compound
Resource: https://clue.io/

Up-regulated or higher (145):
- IDH3A (isocitrate dehydrogenase (NAD(+)) 3 catalytic subunit alpha)
- INO80B (INO80 complex subunit B)
- CAPZA2 (capping actin protein of muscle Z-line subunit alpha 2)
- CTNNAL1 (catenin alpha like 1)
- ADCYAP1 (adenylate cyclase activating polypeptide 1)
- CDH3 (cadherin 3)
- RRN3P1 (RRN3 pseudogene 1)
- DDX18 (DEAD-box helicase 18)
- HSPG2 (heparan sulfate proteoglycan 2)
- MAP2K2 (mitogen-activated protein kinase kinase 2)
- ZNF821 (zinc finger protein 821)
- GSAP (gamma-secretase activating protein)
- LOC100508797
- IL17RC (interleukin 17 receptor C)
- DTNB (dystrobrevin beta)
- CDC40 (cell division cycle 40)
- HLA-DMA (major histocompatibility complex, class II, DM alpha)
- YRDC (yrdC N6-threonylcarbamoyltransferase domain containing)
- IGHMBP2 (immunoglobulin mu DNA binding protein 2)
- POU4F2 (POU class 4 homeobox 2)
- ALDH7A1 (aldehyde dehydrogenase 7 family member A1)
- DCAF6 (DDB1 and CUL4 associated factor 6)
- TAF1A (TATA-box binding protein associated factor, RNA polymerase I subunit A)
- EFR3B (EFR3 homolog B)
- RNH1 (ribonuclease/angiogenin inhibitor 1)
- ZSCAN32 (zinc finger and SCAN domain containing 32)
- RPAIN (RPA interacting protein)
- HSPA13 (heat shock protein family A (Hsp70) member 13)
- HTR2C (5-hydroxytryptamine receptor 2C)
- LMO4 (LIM domain only 4)
- RBMX (RNA binding motif protein X-linked)
- TANK (TRAF family member associated NFKB activator)
- AMPH (amphiphysin)
- PTPA (protein phosphatase 2 phosphatase activator)
- HSP90B1 (heat shock protein 90 beta family member 1)
- SPICE1 (spindle and centriole associated protein 1)
- HLTF (helicase like transcription factor)
- EPHX2 (epoxide hydrolase 2)
- PGRMC1 (progesterone receptor membrane component 1)
- IL16 (interleukin 16)
- HTR5A (5-hydroxytryptamine receptor 5A)
- CTSB (cathepsin B)
- SNTB2 (syntrophin beta 2)
- IFT122 (intraflagellar transport 122)
- ESR1 (estrogen receptor 1)
- WSB1 (WD repeat and SOCS box containing 1)
- CACNG4 (calcium voltage-gated channel auxiliary subunit gamma 4)
- TADA3 (transcriptional adaptor 3)
- ASGR2 (asialoglycoprotein receptor 2)
- PTPRK (protein tyrosine phosphatase receptor type K)
- OAT (ornithine aminotransferase)
- DIPK2B (divergent protein kinase domain 2B)
- HEBP1 (heme binding protein 1)
- ZNF451 (zinc finger protein 451)
- ALX3 (ALX homeobox 3)
- TBC1D1 (TBC1 domain family member 1)
- CYP1A2 (cytochrome P450 family 1 subfamily A member 2)
- CACNG5 (calcium voltage-gated channel auxiliary subunit gamma 5)
- CCDC22 (CCC complex scaffolding subunit CCDC22)
- CBX3 (chromobox 3)
- OSBPL7 (oxysterol binding protein like 7)
- FOXN3 (forkhead box N3)
- SYNRG (synergin gamma)
- BMP7 (bone morphogenetic protein 7)
- HTR3A (5-hydroxytryptamine receptor 3A)
- CRX (cone-rod homeobox)
- ACTR2 (actin related protein 2)
- ZNF83 (zinc finger protein 83)
- FKBP1A (FKBP prolyl isomerase 1A)
- ITCH (itchy E3 ubiquitin protein ligase)
- HUS1 (HUS1 checkpoint clamp component)
- ITGA2B (integrin subunit alpha 2b)
- SIGLEC8 (sialic acid binding Ig like lectin 8)
- BCAN (brevican)
- DPF2 (double PHD fingers 2)
- FERMT2 (FERM domain containing kindlin 2)
- RBM6 (RNA binding motif protein 6)
- CFH (complement factor H)
- CLDN5 (claudin 5)
- HLF (HLF transcription factor, PAR bZIP family member)
- NRF1 (nuclear respiratory factor 1)
- PIP4K2A (phosphatidylinositol-5-phosphate 4-kinase type 2 alpha)
- ATP6V1C1 (ATPase H+ transporting V1 subunit C1)
- CAPG (capping actin protein, gelsolin like)
- CCND2 (cyclin D2)
- LINC01565 (long independently transcribed non-coding RNA 1565)
- EDA2R (ectodysplasin A2 receptor)
- TFEB (transcription factor EB)
- WASHC3 (WASH complex subunit 3)
- RAD50 (RAD50 double strand break repair protein)
- BTBD2 (BTB domain containing 2)
- P2RY14 (purinergic receptor P2Y14)
- ENDOU (endonuclease, poly(U) specific)
- LINC00472 (long independently transcribed non-coding RNA 472)
- HEMK1 (HemK methyltransferase 1, mitochondrial release factors N(5)-glutamine)
- DPM2 (dolichyl-phosphate mannosyltransferase subunit 2, regulatory)
- HDAC6 (histone deacetylase 6)
- ASXL2 (ASXL transcriptional regulator 2)
- DUSP3 (dual specificity phosphatase 3)
- AHR (aryl hydrocarbon receptor)
- NPRL3 (NPR3 like, GATOR1 complex subunit)
- CERS4 (ceramide synthase 4)
- CA4 (carbonic anhydrase 4)
- GMPPA (GDP-mannose pyrophosphorylase A)
- LIMCH1 (LIM and calponin homology domains 1)
- P2RY2 (purinergic receptor P2Y2)
- ALAD (aminolevulinate dehydratase)
- LEPR (leptin receptor)
- WSB2 (WD repeat and SOCS box containing 2)
- GATA1 (GATA binding protein 1)
- CD80 (CD80 molecule)
- CPNE6 (copine 6)
- CHRNA5 (cholinergic receptor nicotinic alpha 5 subunit)
- KCND3 (potassium voltage-gated channel subfamily D member 3)
- ARSD (arylsulfatase D)
- IDS (iduronate 2-sulfatase)
- TRIM13 (tripartite motif containing 13)
- BMP3 (bone morphogenetic protein 3)
- PKLR (pyruvate kinase L/R)
- PRELP (proline and arginine rich end leucine rich repeat protein)
- ADAP1 (ArfGAP with dual PH domains 1)
- ATP5F1D (ATP synthase F1 subunit delta)
- P4HA2 (prolyl 4-hydroxylase subunit alpha 2)
- ATG9A (autophagy related 9A)
- RBCK1 (RANBP2-type and C3HC4-type zinc finger containing 1)
- C2orf72 (chromosome 2 open reading frame 72)
- TATDN2 (TatD DNase domain containing 2)
- EPHA3 (EPH receptor A3)
- DDX27 (DEAD-box helicase 27)
- IFT81 (intraflagellar transport 81)
- PNMA2 (PNMA family member 2)
- PLEKHH3 (pleckstrin homology, MyTH4 and FERM domain containing H3)
- WNT7A (Wnt family member 7A)
- KCNJ12 (potassium inwardly rectifying channel subfamily J member 12)
- ABCA1 (ATP binding cassette subfamily A member 1)
- CPOX (coproporphyrinogen oxidase)
- IMPG1 (interphotoreceptor matrix proteoglycan 1)
- PPP3CA (protein phosphatase 3 catalytic subunit alpha)
- MAB21L1 (mab-21 like 1)
- SNX11 (sorting nexin 11)
- BRCA2 (BRCA2 DNA repair associated)
- ZNF780B (zinc finger protein 780B)
- IGHM (immunoglobulin heavy constant mu)
- DICER1 (dicer 1, ribonuclease III)
- BAHCC1 (BAH domain and coiled-coil containing 1)

Down-regulated or lower (240):
ABCB6, ABR, ACRV1, ACSBG1, ACTL8, ADAM18, ADCY2, ADCY3, ADI1, AGFG2, AGXT, AICDA, AKR1C1, AKT1, AKTIP, ALDH4A1, ALDH6A1, ALG6, ALPK1, AMOT, ANGEL2, ANXA2P2, AOAH, AP3D1, ARG1,
ARHGAP15, ARHGAP32, ARHGAP33, ARHGDIB, ART3, ARTN, ASAH1, ASB1, ATF7IP, ATM, ATP5MJ, ATP8A1, ATP9B, ATRX, ATXN7L1, B9D2, BAIAP3, BAK1, BAZ1B, BAZ2A, BBC3, BCAP29, BCLAF1, BEX4, BID,
BLCAP, BLNK, BLOC1S1, BLZF1, BRD4, BTN3A1, BUB1, CACNA1D, CACNA1I, CALM1, CALM3, CAMSAP1, CAND2, CCDC59, CCNF, CD164, CD36, CD55, CD6, CD7, CD84, CD86, CD8B, CDH18, CDKL3,
CDKN2D, CENPS, CEP72, CERS2, CFLAR, CHRNA4, CIC, CIZ1, CLEC7A, COCH, COL8A1, COQ8A, CPA2, CPN1, CPS1, CPS1-IT1, CREM, CRHR1, CSGALNACT2, CSNK1G1, CTAG2, CTDP1, CTDSP1, CTR9, CUL4B,
CYP2R1, CYP4B1, DAXX, DBH, DDX54, DEGS1, DENR, DHRS2, DIDO1, DNAH3, DNAJC4, DNPH1, DOCK6, DPYD, DR1, DSG2, DTX2, DTX3, EDN2, EFCAB11, EFNA4, EFNB1, EGR1, EIF3M, EIF5A,
ELF4, ENG, EPB41L1, ERBB2, ERBIN, ERG, ERLIN1, FAM120A, FAM163A, FCGR1A, FER, FERMT2, FGFR2, FN1, FNDC4, FOXO4, FPR1, FUBP1, GALR3, GCAT, GDI2, GFI1B, GGA2, GJD2, GNG11,
GPRASP3, GREM2, GRK3, GRM4, GRM5, GTF2A1, GUK1, GULP1, GYG2, GZMK, H2AZ2, HAX1, HBB, HCG4B, HDAC3, HESX1, HHEX, HNRNPA3, HNRNPH2, HROB, ID3, ID4, IDH3G, IFT74, IL17RC,
ITGB5, JUN, KDELR2, KIAA0509, KIAA0753, KNOP1, LILRA6, LILRB3, MFNG, MMP1, MYL9, NENF, NFATC4, NOS2, NOTCH1, NOTCH2, NOX5, NPR2, NPY4R, NUP133, OAZ2, OGFRL1, OXA1L, OXCT1, PACSIN3,
PARD3, PDLIM1, PIGB, PLXND1, POP4, PPFIBP2, PPP2R5D, PRR5, PSMC6, PTGES, PTGS1, PUM2, PVRIG, PXMP2, PXN, RAD54L2, RADX, RECK, RGS2, RNMT, RPN1, SLC5A6, SNHG20, SSBP2, STAMBP,
STAT5B, TALDO1, TANC2, TCERG1, TFDP1, THAP11, TMEM97, TOR1A, TWF2, VPS28, WIPI1, XK, YWHAH-AS1, ZNF132, ZSCAN2

Gene set: CPC001 HA1E 24H-jak3 inhibitor vi-10.0
